Organism: Rattus norvegicus
Source: Enrichr library TG GATES 2020
Set type: genes differentially expressed in rat or human cells and tissues after a compound
Resource: https://toxico.nibiohn.go.jp/english/

Genes (337):
Abca8a, Abcb1a, Abcc3, Abcd3, Abcg8, Abhd5, Acadsb, Acot13, Acot2, Acox3, Acyp1, Adgrl2, Adipor2, Adnp, Adra2b, Aebp2, Aff4, Agtr1a, Ahsp, Ak4, Akip1, Alas1, Aldh1b1, Aldh5a1, Aldh6a1,
Als2cl, Angptl2, Ankh, Ankrd13c, Ankrd27, Por, Arhgap42, Arih1, Atf2, Atp5if1, Atp6v0e1, Atp8b1, Atrn, Avpr1a, Bcl2l1, Bdh1, Bdp1, Bmp4, Bnip3l, Bola1, Bola3, C11h21orf91, C2cd2, Calcrl, Cap2,
Caprin1, Cars1, Ccdc127, Ccdc167, Ccr1, Cebpz, Cgn, Chchd6, Chm, Cidea, Cimap1b, Clca2, Clcn5, Cldn10, Clic4, Clock, Cndp2, Cnot6, Cnot6l, Copg2, Coq8a, Cox5a, Csnk2a1, Csrp2, Ctdspl,
Cth, Cyp3a23-3a1, Cyp4v3, Daam1, Dapk1, Ddah1, Ddx17, Dennd5a, Dicer1, Dio1, Dixdc1, Dlg1, Dnaaf9, Dnajc13, Dnajc24, Dnph1, Dtd1, Dusp1, Dusp7, Eci1, Eif4ebp3, Epb41l5, Erbb3, Etfbkmt, Etfrf1,
Fabp2, Fam174c, Fbxl5, Fem1b, Fgfr2, Foxa3, Frg1, Frk, Fzd1, Fzr1, Gadd45a, Gadd45b, Gadl1, Gas5, Gata4, Ggct, Ggt5, Ghrl, Gldc, Glrx5, Gngt2, Gnptab, Golt1a, Gpam, Gpbp1,
Gsta3, Gtpbp4, Harbi1, Heatr4, Heca, Hectd1, Helz2, Hipk3, Hnf4a, Hnrnpa3, Hnrnpu, Hscb, Htatip2, Ifit1, Ifnar1, Ift25, Il1b, Il1r1, Inhba, Inhbc, Inhbe, Insr, Iqsec1, Irf6, Itga1,
Jak1, Jam3, Jcad, Kat2b, Khnyn, Klf13, Lasp1, Lig3, Litaf, LOC100911506, LOC100912031, LOC102551211, LOC102551473, LOC102552625, LOC134484068, LOC684841, Lrat, Lratd2, Lrp11, Lrp5, Lrpprc, Lynx1, Lyrm9, Maff, Magi3,
Man1a2, Mapk9, Mblac1, Mbnl1, Mbp, Mcts2, Med13, Med29, Meox2, Mgll, Mgp, Mix23, Mmp14, Mnd1, Mocs2, Mon1b, Mpeg1, Mphosph8, Mrpl18, Mrpl55, Mrps35, Mtmr4, Nat8, Ndufa5, Nedd4l,
Nek9, Nisch, Nr0b2, Nr1d2, Nr3c1, Nt5c3b, Nt5e, Numb, Optn, Otud4, Palmd, Parp9, Patl1, Pdk4, Pdp2, Pf4, Pfdn2, Phlda2, Pik3cb, Pilra, Pkdcc, Pkp4, Pld1, Plekhb2, Plin2,
Plxnb2, Pnkd, Polg2, Polr1f, Polr3k, Ppp1r10, Ppp1r3b, Ppp2r5e, Prcd, Prelid2, Prkacb, Prkd3, Prorp, Prrc2c, Psmd14, Psmd9, Ptbp3, Ptdss2, Ptprf, Ptprs, Ptrh2, Ptrhd1, Rab14, Rab5b, Rangrf,
Rbis, Rbpj, Rdx, Reps2, Rnaseh2b, Rnf19a, Robo2, RT1-Ba, Rtn4, Rtp3, S1pr1, Scap, Sdhaf3, Sec24c, Sephs2, Slc13a2, Slc13a4, Slc16a1, Slc17a2, Slc25a15, Slc25a46, Slc27a5, Slc30a1, Slc40a1, Slc43a1,
Slc6a5, Slco2a1, Slirp, Sltm, Smc6, Smim26, Snrnp25, Snrpf, Sorbs2, Spag9, Sphk2, Srp9, Srrm2, Ssbp1, St6gal1, Stat5b, Steap3, Tceal9, Tent2, Tent5a, Tgfbr2, Tgm2, Tgoln2, Thoc7, Tifa,
Timm10b, Tinf2, Tmem144, Tmem14c, Tmem47, Tnfaip3, Tom1l2, Tomm5, Tor1aip2, Tor1b, Traf6, Trim2, Tsc22d1, Ube2h, Ugt2b, Ugt2b1, Uqcc5, Usp32, Usp8, Vav2, Vsig10, Washc4, Wtap, Xiap, Xpo7,
Ythdf2, Zbtb18, Zbtb4, Zc3h11a, Zcchc24, Zdhhc5, Zfas1, Zfp593, Zfp697, Zfp958l1, Zmym2, Zmym4

Gene list: 9hr carbamazepine
